Organism: Homo sapiens
Source: Enrichr library LINCS L1000 Chem Pert Consensus Sigs
Set type: genes differentially expressed after treatment with a drug or compound
Resource: https://maayanlab.cloud/sigcom-lincs/#/Download

Up-regulated or higher (246):
ACSL1, ADGRA3, ADIPOQ, AFG2B, AGL, AGPAT5, AKAP1, ALDH1A3, ANKS1A, AOC3, APEX1, ARG2, ARHGEF4, ARNT2, ASPH, ASPN, ATAD2, AURKA, BOP1, BRD1, CADM1, CASP2, CAV1, CCDC86, CCNA2,
CCNF, CCNL2, CD320, CD36, CDC20, CDCA4, CEBPA, CERK, CFD, CHERP, CHRDL1, CITED2, COL15A1, COL4A5, COQ8A, CPE, CRKL, CUL1, CXCL14, CXCL9, CYP26B1, DAZAP1, DDX21, DDX23, DDX56,
DES, DGCR2, DKC1, DLC1, DNAJA3, DNMT1, DUS1L, DVL1, ECHDC3, EFEMP1, EIF1AY, EIF3B, EIF4A3, EIF5B, ELAC2, ESPL1, EXOSC4, F13A1, F3, FABP4, FABP5, FARSA, FASN, FBL, FBLN1,
FEN1, FKBP5, FLNA, FLT1, FZD2, FZD5, GABRE, GNA11, GOLGA8A, GOLM1, GPC3, GRK5, GTF3C1, GTSE1, GYG2, HDHD5, HHEX, HNRNPA2B1, HNRNPAB, HNRNPD, HNRNPM, ID1, IMP3, IMP4, IMPA2,
IRS1, ITGA6, ITM2A, ITSN1, KANK1, KANK2, KCNK3, KDM1A, KDM5D, KIF20A, KIF22, KLHL23, LIMCH1, LMNB2, LOX, LPL, LRRC47, LSM5, LUM, MAEA, MAN2A1, MAP3K4, MCM10, MCM3, MCM5,
MGP, MMP2, MN1, MPZL2, MRPL12, MRPL20, MRPS2, MRTO4, MSMB, MYC, MYH11, NAT10, NAXD, NCAPD3, NEFH, NETO2, NMU, NOC2L, NOLC1, NOP16, NOP2, NOP56, NR2F1, NUCLEOLIN, NUP85,
NXF1, NXN, ODC1, OLFM1, P4HB, PAXIP1, PCGF3, PCSK5, PCSK6, PDCD11, PDGFC, PDPK1, PDZRN3, PER3, PFAS, PGC, PHACTR2, PHKA1, PLAAT3, PLIN1, PLK1, PLN, PLOD2, PLXNA2, PMP22,
PNN, POLR3E, POLRMT, POSTN, PPARG, PPP1R1A, PRC1, PRKAR2B, PRKDC, PSRC1, PTGER3, PTP4A3, PTPN13, PTPRM, PWP2, RAB21, RAF1, RANBP1, RBPMS, RERE, RNF4, RPL10, RPS4Y1, RRP12, RRS1,
SAFB, SAFB2, SCARB1, SEPHS1, SFRP1, SLC25A6, SLC29A1, SMTN, SNRPA, SORBS1, SPARCL1, SRM, SRRT, STIP1, STK39, TACC3, TAGLN, TASOR2, TATDN2, TBC1D16, TCERG1, TENT4A, TENT5A, TGFB1, THAP11,
TIMM13, TIMP3, TKT, TLE1, TMEM164, TMSB15A, TPSAB1, TPSB2, TSEN2, TSPAN4, TUBB4B, TWNK, UBE2S, URB2, USP13, USP7, WDR74, XRCC6, ZBTB16, ZBTB18, ZNF512B

Down-regulated or lower (245):
AAMDC, ABCG2, ABHD4, ADAMTS1, ADD3, AGA, AIM2, AKR1B10, ALDOC, ALOX5AP, AOC1, APOBEC3G, APOC2, AQP9, ARPC5, ASCL1, ATF3, ATP10B, BAALC, BAX, BBOX1, BCL2A1, BHLHE41, BIRC3, BLNK,
BMP7, BNIP3L, CALB1, CASP10, CCL20, CCNG1, CD300A, CD48, CD52, CD9, CDK7, CDKN1A, CEACAM5, CEACAM7, CEMIP, CHI3L1, CLCN3, CLDN10, CLDN3, COG5, CORO1A, CSTA, CSTB, CTBS, CTSD,
CTSS, CXCL1, CXCL2, CXCL3, CXCL5, CXCL6, CXCL8, CYBA, CYBB, CYTIP, DAZAP2, DCUN1D4, DDB2, DDIT3, DDIT4, DEFB1, DEFB4A, DEPP1, DHRS9, DNAJB9, DNAJC12, DNTT, DOK5, DSP, E2F2,
ECM1, ELF3, EMX2, ERAP1, ESR1, ETNK1, EVI2A, FAM171A1, FAR2, FEZ1, FOXG1, FXYD3, GABARAPL2, GADD45A, GOLPH3L, GOLT1B, GPR137B, GRAMD1C, GRN, GSPT2, GSTA4, GSTO1, HERPUD1, HEXB, HMOX1,
HSPB1, HTRA1, ICA1, ICAM2, IFI27, IFI44, IFITM1, IGFBP2, IL13RA2, IL15, IL1A, IL1B, IL2RG, IRF6, ISG20, ITM2C, JCHAIN, JUN, KDELR3, KDM3A, KLHL24, KLK10, KLK6, KRCC1, KRT13,
KRT14, KRT5, KRT6A, LAMC2, LAT2, LCK, LCN2, LGALS4, LSP1, LXN, LY75, LY96, MAGED1, MAGT1, MAL, MAP1LC3B, MLF1, MME, MMP1, MMP7, MSMO1, MUC16, MVP, MX2, MYB,
MZB1, NEK7, NSG1, OPTN, P4HA1, PADI2, PAPSS2, PDZK1IP1, PEA15, PERP, PI3, PIK3IP1, PMAIP1, PNRC1, POLD4, POU2AF1, PRAF2, PRUNE2, PSMB9, PTGS2, PTX3, QPCT, QPRT, RAB11FIP1, RAB29,
RCAN1, RELB, RETREG1, RHCG, RHOC, RIOK3, RIPOR2, RPS27L, RTP4, S100A12, S100A14, S100A7, S100A8, S100A9, S100P, SCG5, SCN3A, SCNN1A, SEL1L3, SELE, SELL, SERINC5, SERPINA5, SLAMF7, SLC12A2,
SLC1A1, SLC2A10, SLC39A8, SLC67A1, SLC7A11, SLPI, SMAD3, SPINK2, SPOCK2, SPON1, SQSTM1, SRGN, SSR1, STK38L, TCEAL1, TCN1, TDO2, TFF1, THBS2, TLR4, TMEM140, TMEM176A, TMEM45A, TMEM59, TMOD1,
TNFAIP3, TNFRSF10B, TNFRSF17, TNFSF10, TSC22D1, TSNAX, TSPAN31, TUBB2A, TUBB2B, TXNIP, UCHL1, UQCRH, VCAM1, VNN1, WASHC3, WDTC1, WIPI1, YPEL5, ZMAT3, ZNF226

Gene set: Zolpidem
